Gene set: GW9508
Species: Homo sapiens
Database: Enrichr library Proteomics Drug Atlas 2023
Set type: proteins whose abundance changes after treatment with a compound
Resource: https://www.nature.com/articles/s41587-022-01539-0

Up-regulated or higher (145):
- SYNGAP1 (synaptic Ras GTPase activating protein 1)
- XTBD1 (XRN2 binding domain containing 1)
- EIF4EBP2 (eukaryotic translation initiation factor 4E binding protein 2)
- ATP13A2 (ATPase cation transporting 13A2)
- TIMM10 (translocase of inner mitochondrial membrane 10)
- COPRS (coordinator of PRMT5 and differentiation stimulator)
- RPS3A (ribosomal protein S3A)
- MID2 (midline 2)
- CEP85 (centrosomal protein 85)
- GALNT13 (polypeptide N-acetylgalactosaminyltransferase 13)
- DEPDC5 (DEP domain containing 5, GATOR1 subcomplex subunit)
- WBP4 (WW domain binding protein 4)
- GTF2F2 (general transcription factor IIF subunit 2)
- SIAH1 (siah E3 ubiquitin protein ligase 1)
- ACTG1 (actin gamma 1)
- TTLL4 (tubulin tyrosine ligase like 4)
- H2AZ1 (H2A.Z variant histone 1)
- TIMM9 (translocase of inner mitochondrial membrane 9)
- ARHGEF40 (Rho guanine nucleotide exchange factor 40)
- HNRNPL (heterogeneous nuclear ribonucleoprotein L)
- DISP2 (dispatched RND transporter family member 2)
- GCH1 (GTP cyclohydrolase 1)
- TNFRSF10A (TNF receptor superfamily member 10a)
- NECTIN3 (nectin cell adhesion molecule 3)
- LRIG2 (leucine rich repeats and immunoglobulin like domains 2)
- RACK1 (receptor for activated C kinase 1)
- KIAA1586 (KIAA1586)
- ATG2B (autophagy related 2B)
- ERCC6 (ERCC excision repair 6, chromatin remodeling factor)
- ARAP2 (ArfGAP with RhoGAP domain, ankyrin repeat and PH domain 2)
- ANXA1 (annexin A1)
- CBX1 (chromobox 1)
- ACOX1 (acyl-CoA oxidase 1)
- ASB1 (ankyrin repeat and SOCS box containing 1)
- CNBP (CCHC-type zinc finger nucleic acid binding protein)
- HNRNPA0 (heterogeneous nuclear ribonucleoprotein A0)
- CANX (calnexin)
- S100A2 (S100 calcium binding protein A2)
- PHYH (phytanoyl-CoA 2-hydroxylase)
- SLC49A4 (solute carrier family 49 member 4)
- MEX3C (mex-3 RNA binding family member C)
- TSNARE1 (t-SNARE domain containing 1)
- ACTBL2 (actin beta like 2)
- RUVBL1 (RuvB like AAA ATPase 1)
- SNRPA (small nuclear ribonucleoprotein polypeptide A)
- ITGB8 (integrin subunit beta 8)
- SLC35C1 (solute carrier family 35 member C1)
- EI24 (EI24 autophagy associated transmembrane protein)
- SRF (serum response factor)
- ZNF587B (zinc finger protein 587B)
- LGALSL (galectin like)
- MBOAT2 (membrane bound glycerophospholipid O-acyltransferase 2)
- CBR1 (carbonyl reductase 1)
- PIMREG (PICALM interacting mitotic regulator)
- KMT2B (lysine methyltransferase 2B)
- TIMM10B (translocase of inner mitochondrial membrane 10B)
- FAAH2 (fatty acid amide hydrolase 2)
- MAGOHB (mago homolog B, exon junction complex subunit)
- CCNQ (cyclin Q)
- BANF1 (barrier to autointegration nuclear assembly factor 1)
- PTMA (prothymosin alpha)
- HNRNPU (heterogeneous nuclear ribonucleoprotein U)
- GSTO1 (glutathione S-transferase omega 1)
- RHOC (ras homolog family member C)
- RAD54L (RAD54 like)
- CLGN (calmegin)
- ZFPM1 (zinc finger protein, FOG family member 1)
- RSL1D1 (ribosomal L1 domain containing 1)
- PRDM10 (PR/SET domain 10)
- ATP6V1F (ATPase H+ transporting V1 subunit F)
- EIF5A2 (eukaryotic translation initiation factor 5A2)
- RPL31 (ribosomal protein L31)
- MVB12B (multivesicular body subunit 12B)
- HNRNPH2 (heterogeneous nuclear ribonucleoprotein H2)
- LCORL (ligand dependent nuclear receptor corepressor like)
- AGPAT1 (1-acylglycerol-3-phosphate O-acyltransferase 1)
- RCC2 (regulator of chromosome condensation 2)
- AKAP12 (A-kinase anchoring protein 12)
- STYX (serine/threonine/tyrosine interacting protein)
- UBE2L6 (ubiquitin conjugating enzyme E2 L6)
- TIMM8A (translocase of inner mitochondrial membrane 8A)
- HYPK (huntingtin interacting protein K)
- RNF135 (ring finger protein 135)
- TWF2 (twinfilin actin binding protein 2)
- SELENOW (selenoprotein W)
- POLQ (DNA polymerase theta)
- PSEN2 (presenilin 2)
- NAGS (N-acetylglutamate synthase)
- COMMD8 (COMM domain containing 8)
- ATXN2 (ataxin 2)
- RPS10 (ribosomal protein S10)
- MAGEA2 (MAGE family member A2)
- FBXO28 (F-box protein 28)
- CYP1A1 (cytochrome P450 family 1 subfamily A member 1)
- MTRF1 (mitochondrial translation release factor 1)
- LYPLA2 (lysophospholipase 2)
- POMP (proteasome maturation protein)
- ZBTB3 (zinc finger and BTB domain containing 3)
- TRAK2 (trafficking kinesin protein 2)
- ZNRF1 (zinc and ring finger 1)
- MRPL50 (mitochondrial ribosomal protein L50)
- PAFAH1B1 (platelet activating factor acetylhydrolase 1b regulatory subunit 1)
- MPHOSPH9 (M-phase phosphoprotein 9)
- S100A6 (S100 calcium binding protein A6)
- TDRD9 (tudor domain containing 9)
- PPARD (peroxisome proliferator activated receptor delta)
- RTN4R (reticulon 4 receptor)
- RPL18A (ribosomal protein L18a)
- ARMCX3 (armadillo repeat containing X-linked 3)
- TROAP (trophinin associated protein)
- SASH1 (SAM and SH3 domain containing 1)
- FEZ2 (fasciculation and elongation protein zeta 2)
- CHRD (chordin)
- DCTPP1 (dCTP pyrophosphatase 1)
- METTL6 (methyltransferase 6, tRNA N3-cytidine)
- TOMM5 (translocase of outer mitochondrial membrane 5)
- MYH9 (myosin heavy chain 9)
- MTERF4 (mitochondrial transcription termination factor 4)
- KLF10 (KLF transcription factor 10)
- PCSK9 (proprotein convertase subtilisin/kexin type 9)
- CENPH (centromere protein H)
- VMA21 (vacuolar ATPase assembly factor VMA21)
- ITGA7 (integrin subunit alpha 7)
- PROSER3 (proline and serine rich 3)
- LONP2 (lon peptidase 2, peroxisomal)
- NUP62 (nucleoporin 62)
- MYT1L (myelin transcription factor 1 like)
- MRPL58 (mitochondrial ribosomal protein L58)
- HEXD (hexosaminidase D)
- EHF (ETS homologous factor)
- SPTBN4 (spectrin beta, non-erythrocytic 4)
- RPS7 (ribosomal protein S7)
- PER2 (period circadian regulator 2)
- ALMS1 (ALMS1 centrosome and basal body associated protein)
- DNAH5 (dynein axonemal heavy chain 5)
- GEMIN7 (gem nuclear organelle associated protein 7)
- ABCB4 (ATP binding cassette subfamily B member 4)
- FAM133A (family with sequence similarity 133 member A)
- GLI2 (GLI family zinc finger 2)
- NTSR1 (neurotensin receptor 1)
- S100A14 (S100 calcium binding protein A14)
- CNDP2 (carnosine dipeptidase 2)
- CR2 (complement C3d receptor 2)
- RPS24 (ribosomal protein S24)
- SLC19A2 (solute carrier family 19 member 2)

Down-regulated or lower (142):
- ABHD2 (abhydrolase domain containing 2, acylglycerol lipase)
- ABHD3 (abhydrolase domain containing 3, phospholipase)
- ABITRAM (actin binding transcription modulator)
- AFG1L (AFG1 like ATPase)
- ALG12 (ALG12 alpha-1,6-mannosyltransferase)
- ARG2 (arginase 2)
- ARHGAP22 (Rho GTPase activating protein 22)
- ARL4D (ARF like GTPase 4D)
- ATF6B (activating transcription factor 6 beta)
- ATG4D (autophagy related 4D cysteine peptidase)
- ATL1 (atlastin GTPase 1)
- ATP8B1 (ATPase phospholipid transporting 8B1)
- ATXN1L (ataxin 1 like)
- AZGP1 (alpha-2-glycoprotein 1, zinc-binding)
- BCLAF3 (BCLAF1 and THRAP3 family member 3)
- BFAR (bifunctional apoptosis regulator)
- BMPR2 (bone morphogenetic protein receptor type 2)
- BTBD3 (BTB domain containing 3)
- CBX7 (chromobox 7)
- CCDC91 (coiled-coil domain containing 91)
- CEBPA (CCAAT enhancer binding protein alpha)
- CEP68 (centrosomal protein 68)
- CMC1 (C-X9-C motif containing 1)
- CMC4 (C-X9-C motif containing 4)
- CNNM1 (cyclin and CBS domain divalent metal cation transport mediator 1)
- COA5 (cytochrome c oxidase assembly factor 5)
- COL6A6 (collagen type VI alpha 6 chain)
- CPEB2 (cytoplasmic polyadenylation element binding protein 2)
- CREG1 (cellular repressor of E1A stimulated genes 1)
- CRIPT (CXXC repeat containing interactor of PDZ3 domain)
- CRY2 (cryptochrome circadian regulator 2)
- DEF8 (differentially expressed in FDCP 8 homolog)
- DNAH9 (dynein axonemal heavy chain 9)
- DOCK11 (dedicator of cytokinesis 11)
- DPY19L2 (dpy-19 like 2)
- DXO (decapping exoribonuclease)
- E2F8 (E2F transcription factor 8)
- ELF4 (E74 like ETS transcription factor 4)
- FAM219A (family with sequence similarity 219 member A)
- FER1L5 (fer-1 like family member 5)
- FKBPL (FKBP prolyl isomerase like)
- FKRP (fukutin related protein)
- FN1 (fibronectin 1)
- GGACT (gamma-glutamylamine cyclotransferase)
- GRAMD2B (GRAM domain containing 2B)
- GSTA1 (glutathione S-transferase alpha 1)
- GTF2A1 (general transcription factor IIA subunit 1)
- HIPK1 (homeodomain interacting protein kinase 1)
- HIPK2 (homeodomain interacting protein kinase 2)
- IFT70A (intraflagellar transport 70A)
- IRF2 (interferon regulatory factor 2)
- KCNAB1 (potassium voltage-gated channel subfamily A regulatory beta subunit 1)
- KLHL9 (kelch like family member 9)
- KRT222 (keratin 222)
- LAMA3 (laminin subunit alpha 3)
- LCP1 (lymphocyte cytosolic protein 1)
- LRP6 (LDL receptor related protein 6)
- LRRC49 (leucine rich repeat containing 49)
- MCL1 (MCL1 apoptosis regulator, BCL2 family member)
- MCRIP1 (MAPK regulated corepressor interacting protein 1)
- MEGF8 (multiple EGF like domains 8)
- METTL25 (methyltransferase like 25)
- MIB2 (MIB E3 ubiquitin protein ligase 2)
- MICOS10 (mitochondrial contact site and cristae organizing system subunit 10)
- MIGA2 (mitoguardin 2)
- MIPOL1 (mirror-image polydactyly 1)
- MKRN3 (makorin ring finger protein 3)
- MPZL2 (myelin protein zero like 2)
- MT1E (metallothionein 1E)
- MT1X (metallothionein 1X)
- MT2A (metallothionein 2A)
- MYL6B (myosin light chain 6B)
- MZT2B (mitotic spindle organizing protein 2B)
- NAIF1 (nuclear apoptosis inducing factor 1)
- NAT1 (N-acetyltransferase 1)
- NDEL1 (nudE neurodevelopment protein 1 like 1)
- NEK3 (NIMA related kinase 3)
- NHSL1 (NHS like 1)
- NLGN2 (neuroligin 2)
- NSFL1C (NSFL1 cofactor)
- NUDT14 (nudix hydrolase 14)
- OSCP1 (organic solute carrier partner 1)
- OSGIN1 (oxidative stress induced growth inhibitor 1)
- PBLD (phenazine biosynthesis like protein domain containing)
- PEX26 (peroxisomal biogenesis factor 26)
- PGAP1 (post-GPI attachment to proteins inositol deacylase 1)
- PIP (prolactin induced protein)
- PLEKHG5 (pleckstrin homology and RhoGEF domain containing G5)
- PRDX4 (peroxiredoxin 4)
- PROS1 (protein S)
- PSMC1 (proteasome 26S subunit, ATPase 1)
- PXN (paxillin)
- QPCTL (glutaminyl-peptide cyclotransferase like)
- RAB11FIP4 (RAB11 family interacting protein 4)
- RBCK1 (RANBP2-type and C3HC4-type zinc finger containing 1)
- RBL2 (RB transcriptional corepressor like 2)
- RHBDF1 (rhomboid 5 homolog 1)
- RMDN2 (regulator of microtubule dynamics 2)
- RNF126 (ring finger protein 126)
- RNF145 (ring finger protein 145)
- RPAIN (RPA interacting protein)
- RUBCN (rubicon autophagy regulator)
- RUSC2 (RUN and SH3 domain containing 2)
- S100A10 (S100 calcium binding protein A10)
- SERAC1 (serine active site containing 1)
- SERF2 (small EDRK-rich factor 2)
- SGSH (N-sulfoglucosamine sulfohydrolase)
- SIVA1 (SIVA1 apoptosis inducing factor)
- SLC10A4 (solute carrier family 10 member 4)
- SLC35F6 (solute carrier family 35 member F6)
- SNRPF (small nuclear ribonucleoprotein polypeptide F)
- SP140 (SP140 nuclear body protein)
- SPTBN5 (spectrin beta, non-erythrocytic 5)
- SRSF9 (serine and arginine rich splicing factor 9)
- STARD5 (StAR related lipid transfer domain containing 5)
- SULF2 (sulfatase 2)
- TET3 (tet methylcytosine dioxygenase 3)
- TFAP4 (transcription factor AP-4)
- TMC4 (transmembrane channel like 4)
- TMC6 (transmembrane channel like 6)
- TMEM160 (transmembrane protein 160)
- TMEM65 (transmembrane protein 65)
- TMEM9B (TMEM9 domain family member B)
- TMOD3 (tropomodulin 3)
- TSSC4 (tumor suppressing subtransferable candidate 4)
- TXNDC15 (thioredoxin domain containing 15)
- UBXN1 (UBX domain protein 1)
- UROS (uroporphyrinogen III synthase)
- USP27X (ubiquitin specific peptidase 27 X-linked)
- WWOX (WW domain containing oxidoreductase)
- ZDHHC3 (zDHHC palmitoyltransferase 3)
- ZFP36 (ZFP36 zinc finger CCCH-type)
- ZKSCAN2 (zinc finger with KRAB and SCAN domains 2)
- ZMYM6 (zinc finger MYM-type containing 6)
- ZNF197 (zinc finger protein 197)
- ZNF513 (zinc finger protein 513)
- ZNF653 (zinc finger protein 653)
- ZNF724 (zinc finger protein 724)
- ZNF845 (zinc finger protein 845)
- ZNF91 (zinc finger protein 91)
- ZSCAN25 (zinc finger and SCAN domain containing 25)
- ZSCAN26 (zinc finger and SCAN domain containing 26)
